Tgfb1 OE mouse GSE6676 sample 164
Mus musculus, Enrichr library Gene Perturbations from GEO

Study: GSE6676
Set type: genes differentially expressed after knockdown, knockout, mutation or overexpression of the named gene
Resource: http://www.ncbi.nlm.nih.gov/geo/

Up-regulated or higher (342):
Rps13, Cnfn, Flg, Rpl14, Tubb2b, Vim, Eid1, Epcam, Col17a1, Tnmd, Ube2e1, Wsb1, E430024C06RIK, Armcx2, Rnps1, Tm4sf1, Pgk1, Rbm3, Ppp2ca, Lasp1, Actr3, Morf4l2, Mybpc1, Ccn2, Rhbdf1,
Hnrnpdl, Chmp4b, Timm23, Htra1, Postn, Snhg1, Sptssa, Tax1bp3, Cks1b, Rab5a, Vcl, Igf2, Thbs1, Mt2, Tceal9, S100a11, Rpl24, Cnn3, Msl3, Rheb, Lce1c, Fat1, Gpr87, Ppbp, Tagln,
Ddx3y, Ran, Atp10d, Ybx3, Ppp2r1a, Cnn2, H3f3b, Cysrt1, Gm5805, Srm, Anxa2, Hprt1, Ier3, Cyp26a1, Plekhg2, Igfbp2, Urah, Myl12a, Bnip3, Ecm1, Lce3f, Psmc4, Dmkn, Cct6a, Hba-a2,
Rpl14-ps1, Psma2, Psmb4, Lgalsl, Cd24a, Trip6, Emp1, Lmna, Myh3, Hsp90ab1, Ddx3x, Lce1h, Abracl, Snhg6, Stfa2l1, Psmd12, Perp, Dsp, Aspn, 3930401B19Rik, Eif4a1, Plp2, Prnp, Serpinb5, Lgals3,
Cbfb, Tpm4, Mcl1, Nudt4, Hmgcs1, Loricrin, Tnnt1, Sparcl1, Chi3l1, S100a16, Eif1, Endou, Anxa8, Tnni1, Odc1, Tuba4a, Agtr2, Sprr2a2, Ptges3, Acot10, Eppk1, Krt7, Spink12, Krt6a, Arf6,
Rps7, Tmem45a, Rps25, Col6a3, Cct2, Myl2, Hspb1, Bex1, Pmepa1, Dpt, Epyc, Gm9790, Ly6d, Fmod, Ube2d2a, Irf6, Cdkn1a, Naa20, Lce1m, Ivl, Rpl36a, Rrs1, Btg1, Asprv1, Rps6-ps2,
Ctss, Ctsd, Ubc, Flna, Itm2b, Krtdap, Myh7, Mgp, Calm4, Gsto1, Fth1, Rpl4, Klk7, Cnbp, Krt1, Rpl11, Klk5, Eif3f, Krt16, Eif5a, Rpl27, Serpina3n, Dsc1, Stfa3, S100a10,
Rnh1, Dek, Nsun2, GM3601, Cfap57, Mest, Ldha, Arg1, 1200015M12Rik, Chsy1, Rps24, Cdkn2b, Trim29, Clu, Crct1, Ltbp2, Pabpc1, Lypd5, Tpm3, Fst, Dhx15, Rps3a1, Sat1, Ddx5, Rps27l,
Sbsn, Eno1b, Ssr3, Fbn2, Anxa3, Nme1, Nars1, Ank, Cndp2, Acot9, Pgrmc1, Ppa1, Psapl1, Actb, Itgb1bp2, Lce1a2, Sprr2d, Fabp5, Arpc2, Timp1, Txn1, Jpt1, Mff, Fn1, Rpl10a,
Vmp1, Gm94, LHFP, Nhp2, Krt12, Prdx1, Hmgn1, Psmd14, Cdc42, Csta1, Tgfbi, Lce1b, Lce1d, Rpl39l, Bgn, Rnf149, Col4a1, F2r, Klk8, Klf4, Lcn2, Actg1, Fnbp1l, Taf9-ps, Cryba1,
Serpinb3c, Hnrnpa0, Cryga, Krt18, Gm6402, Krt10, Wfdc18, Gm8203, Tnnc1, Frmd6, Pkp1, Bzw1, Rasl11b, Gjb2, Blmh, Tnnt2, LOC100504949, Hal, Psma3, Krt17, Col4a2, Krt8, Pabpn1, Picalm, Ddx39a,
Rpl7, Csrp2, Cdh1, Vasn, Erdr1x, Krt6b, Srpk1, Egfl6, Ltf, Ifitm3, Cfl1, Csnk1a1, Krt78, Fam25a, Pls3, Gpc1, Pdgfc, Srsf6, BC094435, Spp1, Gm13363, Anxa1, Sprr2a1, Hrnr, Uba2,
Hbb-b2, Eef1b2, Lce1i, Lce1a1, Bok, Ifitm2, Cdsn, Hars1, 1110006E14RIK, Rps16-ps2, Gm6788, Cstb, Pxdn, Tmem123, BC100530, Actc1, Rpl28, Ifi202b, Them5, Gm19579, Rars1, Rpl8, Kprp, Meg3, Krt5,
Egr1, Lgals7, Snrpe, Krt14, Capns2, Errfi1, Gm3150, Fos, Tmem40, Pof1b, Elovl1, GM19420, Cdk2ap1, Arglu1, Gltp, Npl, Col6a1

Down-regulated or lower (258):
A2m, Acat1, Adh1, Alad, Aldh1a1, Aldh3a1, Alox12e, Apoe, Arl3, Arln, Atp2a1, Atp5me, Atp5pd, Atp5pf, Atp6v0c, B2m, B3glct, Bcap31, C1qtnf2, Ca14, Ca6, Calml4, Calr, Cbr2, Cdk1,
Chchd10, Ckb, Cks2, Cmas, Cnpy2, Col1a2, Cox4i1, Cox5b, Cox6a1, Cox6b1, Cox6c, Cox7a2, Cox7a2l, Coxfa4, Crip1, Cryab, Csf1r, Csrp3, Cst3, Ctbp1, Cthrc1, Cyb5a, Cyp2f2, Dcn, Dct,
Dhrs1, Dkk2, E2f5, Ech1, Ecrg4, Eef1a1, Efemp1, Eno3, Ephx1, Ero1a, Erp29, Fabp7, Fap, Fau, Fen1, Fkbp2, Fkbp9, Fmo1, Gm10335, Gm12481, Gm12508, Gm13430, Gm4076, Gm6756, Gm8225,
Gpnmb, Gpr143, Gpr15lg, Gpx4, Gpx8, Grn, Gsta4, Gstm5, Gstp1, Gyg1, H19, H2ac23, H2az2, Hexa, Higd2a, Ifitm1, Igfbp5, Islr, Itih5, Kera, Krt15, Krt19, Krt4, Krtcap2, Lama2,
Nrl, Ldhb, Lgals1, LOC100044627, LOC100048884, LOC630855, Lrpap1, Lum, Maged2, Mal, Mb, Mdk, Mfap4, Mfap5, Mfge8, Micos10, Mitf, Mki67, Mlana, Pfn2, Mrpl39, Mtch1, Myh1, Myh2, Myh8,
Myl1, Myl6, Myl9, Mylk, Mylpf, Ndufa1, Ndufa12, Ndufa13, Ndufa2, Ndufa3, Ndufa5, Ndufa6, Ndufa8, Ndufb11, Ndufb3, Ndufb4, Ndufb5, Ndufb7, Ndufc1, Ndufs8, Ndufv2, Ndufv3, Nenf, Neurod1, Niban1,
Npc2, Nrep, Oat, Oca2, Ociad2, Id3, Paip2, Pam16, Pcbd2, Pcolce, Pcp4, Pdc, Pebp1, Pf4, Pfkm, Pi16, Pik3cd, Pltp, Pmel, Pnkd, Pom121, Ppia, Ppib, Prom1, Ptgds,
Pmp22, Rcn3, Rdh5, Rgr, Rlbp1, Rnase4, Rnaset2b, Sag, Rpa1, Rpl10, Rpl17-ps9, Rpl21, Rpl23, Rpl26, Rpl3, Rpl31, Rpl31-ps12, Rpl34, Rpl35a, Rpl37a, Rpl39-ps1, Rpl7a, Rplp0, Rplp2, Rps11,
Rps12, Rps14, Rps17, Rps2, Rps28, Rps29, Rps5, Rps6-ps4, Rps8, Rpsa, S100a6, Samhd1, Sdf2, Sdhb, Selenop, Sema3c, Serf2, Serping1, Serpinh1, Slc15a2, Slc25a4, Slc26a7, Slc2a1, Smim14, Snap47,
Snrpd2, Sptan1, St8sia6, Taldo1, Tkt, Tma7, Tmem126a, Tmem176b, Tmem205, Tmsb4x, Tmx2, Tnnc2, Tnnt3, Tppp3, Trpm1, Tspan10, Ttr, Tuba1a, Tuba1b, Tusc1, Txnip, Tyr, Tyrp1, Ubb-ps, Upk1b,
Upk3b, Upk3bl, Uqcr11, Uqcrc2, Uqcrh, Vkorc1, Vps26c, Xist
